Gene list: Fusidic acid_NCI-H2122
Species: Homo sapiens
Database: Harmonizome dataset Tahoe Therapeutics Tahoe 100M Perturbation Atlas
Description: Fusidic acid perturbation in NCI-H2122 cell line (Tahoe Therapeutics)
Set type: drug perturbation
Association: gene-drug perturbation associations by differential expression of gene following drug perturbation
Measurement: gene expression by RNA-seq

Increased expression (100):
LAMB3, BACE2, PDE4D, EGFR, ITGA2, MMAB, ERRFI1, PITPNC1, SEMA3C, SAMD4A, GRB10, CEMIP, ATP2C2, EFNA5, AKAP13, HMGA2, MYO1E, NDRG1, LIMCH1, LAMC2, FMN1, DSPP, ATOSA, TJP1, SMOC1,
BCAR3, ARHGAP21, ITGB1, MTUS1, OGA, SLTM, CD44, FRYL, MYO5B, NR3C1, TXNRD1, PLAUR, VEGFA, ASCC3, NABP1, F3, ADARB1, SLC7A2, DOCK5, DCBLD2, ASAP1, IQGAP1, AHNAK, EIF1, MACF1,
SVIL, PCBP2, DSG2, FAM13A, KTN1, NEBL, GPRC5A, HSPA8, CTBP2, BMAL2, EIF4G3, BNIP3L, ERO1A, RAPGEF2, IGF2, LDHA, MGAT5, LMO7, HNRNPA2B1, GLCCI1, PRELID2, USP53, EHBP1, TXNIP, CANX,
LAMA4, INHBA, MPRIP, ATP13A3, IMMP2L, COL1A2, PLEKHA1, OFD1, VGLL3, BBX, RABGAP1L, HLA-B, KPNB1, IGFBP3, FNDC3B, TANC2, SLK, FNBP1L, TGFBI, KYNU, FZR1, NPTN, AGAP1, CMIP, PTPRM

Decreased expression (100):
- GAPDH (glyceraldehyde-3-phosphate dehydrogenase)
- SEC31A (SEC31 homolog A, COPII component)
- ROBO2 (roundabout guidance receptor 2)
- FN1 (fibronectin 1)
- RORA (RAR related orphan receptor A)
- ACSL3 (acyl-CoA synthetase long chain family member 3)
- S100A10 (S100 calcium binding protein A10)
- ERC1 (ELKS/RAB6-interacting/CAST family member 1)
- CYRIB (CYFIP related Rac1 interactor B)
- STAU1 (staufen double-stranded RNA binding protein 1)
- ZMYND8 (zinc finger MYND-type containing 8)
- NRG1 (neuregulin 1)
- LMNA (lamin A/C)
- PARP8 (poly(ADP-ribose) polymerase family member 8)
- IFIH1 (interferon induced with helicase C domain 1)
- FTL (ferritin light chain)
- TAF1D (TATA-box binding protein associated factor, RNA polymerase I subunit D)
- CD55 (CD55 molecule (Cromer blood group))
- ARF1 (ARF GTPase 1)
- NPM1 (nucleophosmin 1)
- PDE10A (phosphodiesterase 10A)
- MAML2 (mastermind like transcriptional coactivator 2)
- PDIA3 (protein disulfide isomerase family A member 3)
- DIDO1 (death inducer-obliterator 1)
- HSPA5 (heat shock protein family A (Hsp70) member 5)
- SND1 (staphylococcal nuclease and tudor domain containing 1)
- GOLGB1 (golgin B1)
- UBR5 (ubiquitin protein ligase E3 component n-recognin 5)
- RPS23 (ribosomal protein S23)
- SGIP1 (SH3GL interacting endocytic adaptor 1)
- EIF3E (eukaryotic translation initiation factor 3 subunit E)
- LOC112694756 (uncharaterized LOC112694756)
- DGKD (diacylglycerol kinase delta)
- YWHAB (tyrosine 3-monooxygenase/tryptophan 5-monooxygenase activation protein beta)
- GRIK5 (glutamate ionotropic receptor kainate type subunit 5)
- FRMD5 (FERM domain containing 5)
- ASH1L (ASH1 like histone lysine methyltransferase)
- PTBP3 (polypyrimidine tract binding protein 3)
- TRA2A (transformer 2 alpha homolog)
- VPS37B (VPS37B subunit of ESCRT-I)
- CBFA2T2 (CBFA2/RUNX1 partner transcriptional co-repressor 2)
- RNF19A (ring finger protein 19A, RBR E3 ubiquitin protein ligase)
- CCDC47 (coiled-coil domain containing 47)
- TRPC4AP (transient receptor potential cation channel subfamily C member 4 associated protein)
- LTN1 (listerin E3 ubiquitin protein ligase 1)
- NT5C2 (5'-nucleotidase, cytosolic II)
- DENND1A (DENN domain containing 1A)
- MATR3 (matrin 3)
- CDH13 (cadherin 13)
- PAPOLA (poly(A) polymerase alpha)
- CTNNB1 (catenin beta 1)
- ZNF207 (zinc finger protein 207)
- ADNP (activity dependent neuroprotector homeobox)
- COPA (coat protein complex I subunit alpha)
- VMP1 (vacuole membrane protein 1)
- KIRREL1 (kirre like nephrin family adhesion molecule 1)
- LUC7L2 (LUC7 like 2, pre-mRNA splicing factor)
- ARHGAP5 (Rho GTPase activating protein 5)
- WSB1 (WD repeat and SOCS box containing 1)
- DENND4A (DENN domain containing 4A)
- NALF1 (NALCN channel auxiliary factor 1)
- MAP1B (microtubule associated protein 1B)
- BCAS3 (BCAS3 microtubule associated cell migration factor)
- MYL12B (myosin light chain 12B)
- ZNF609 (zinc finger protein 609)
- ERBB2 (erb-b2 receptor tyrosine kinase 2)
- GNL2 (G protein nucleolar 2)
- NFAT5 (nuclear factor of activated T cells 5)
- BIRC6 (baculoviral IAP repeat containing 6)
- KDM2A (lysine demethylase 2A)
- NPAS3 (neuronal PAS domain protein 3)
- P4HB (prolyl 4-hydroxylase subunit beta)
- ERN1 (endoplasmic reticulum to nucleus signaling 1)
- KDM1A (lysine demethylase 1A)
- TEX10 (testis expressed 10)
- RYK (receptor like tyrosine kinase)
- ANKHD1 (ankyrin repeat and KH domain containing 1)
- NEDD4L (NEDD4 like E3 ubiquitin protein ligase)
- SETD5 (SET domain containing 5)
- PARP14 (poly(ADP-ribose) polymerase family member 14)
- RNF130 (ring finger protein 130)
- EZR (ezrin)
- MBNL1 (muscleblind like splicing regulator 1)
- PDE4B (phosphodiesterase 4B)
- PPP1R12A (protein phosphatase 1 regulatory subunit 12A)
- NF1 (neurofibromin 1)
- UBE3A (ubiquitin protein ligase E3A)
- THBS1 (thrombospondin 1)
- ELOF1 (elongation factor 1)
- GNAS (GNAS complex locus)
- ANKRD28 (ankyrin repeat domain 28)
- RABGEF1 (RAB guanine nucleotide exchange factor 1)
- AHR (aryl hydrocarbon receptor)
- SH3GLB1 (SH3 domain containing GRB2 like, endophilin B1)
- STK17A (serine/threonine kinase 17a)
- CERS6 (ceramide synthase 6)
- ITPR2 (inositol 1,4,5-trisphosphate receptor type 2)
- HDAC9 (histone deacetylase 9)
- OASL (2'-5'-oligoadenylate synthetase like)
- PPP6R3 (protein phosphatase 6 regulatory subunit 3)
